7d PAN
Rattus norvegicus, Enrichr library TG GATES 2020

Set type: genes differentially expressed in rat or human cells and tissues after a compound
Resource: https://toxico.nibiohn.go.jp/english/

Genes (1338):
P2ry1, Nop56, Cdca5l1, Gprc5c, Tceal9, Ube2e1, Fbxo22, Rnf39, Srpx, Abi2, Bkgd, Sync, Cinp, Nr3c1, Wsb1, Arl2bp, Csrp1, Emc9, Gar1, Ctss, Ankrd27, Reln, Aldh1b1, Lrat, Akap11,
Emp3, Abat, Dnajc9, Oplah, Lonp2, Arhgef19, Naa30, Klkb1, Mgll, Klhdc8a, Pip4p2, Slc16a13, Rbms3, N4bp1, Pdxkl1, Cadm1, Alkbh3, Prss23, Prxl2c, Col6a2, Cyp2b3, Naa40, Pabpc1l2a, Irf2bp2, Parp9,
Tent5c, Pprc1, Rab13, Ncapd2, Epha3, Tff3, Smoc1, Nab2, Rbm34, Aspm, Lbp, Gipc3, LOC100911553, Mpzl2, LOC100909491, Slco2b1, Nudt21, Rdx, C1h19orf48, Thop1, Slc25a33, Tkt, Mpg, Ppil4, Rnps1,
Tefm, Clcc1, Tmem106b, Osbpl11, Ptgr1, Cant1, Clcn5, Mmp2, Polr3f, S100a14, Sash1, Pex5, Ddx28, Slc25a29, Wfdc3, Spon2, Sec63, Slc3a2, Eef1e1, LOC684841, Plek2, Gna14, LOC100909675, Crim1, Cars2,
Oxld1, Arhgap42, Adamts9, Stat3, Emcn, Imp3, Rpp21, Klf15, Ccdc97, Stard10, Rnf138, Shb, Faap20, Midn, Popdc2, Crem, Acsl1, Aldh1a1, Ppp2r1b, Tomm20, Emilin1, Med7, Btbd3, Cavin2, Sdc2,
Ccdc134, Prmt5, Cstf3, Apoa1, Dnajc12, Jmjd8, Rab32, Slc50a1, Lipc, Crip2, Adora2b, Fam3c, Nup58, Agtpbp1, Polr1e, Herpud1, Sowahb, Cxcl1, Csgalnact2, Pcdh20, Serpinf2, Vdac2, Insig2, Lmtk2, LOC100911038,
Mov10, Eva1a, Acox3, Btg1, Tkfc, Stac3, Dclre1b, Ulk2, Tslig2, Ofd1, Kdr, Cd47, Ppp1r3b, Lancl1, Mtmr7, Lgals1, Gucy1b2, Anxa1, Cpox, Nectin2, Gabpb1, Utp3, Cd320, Tmem150a, Sugct,
Sult2b1, Hmgn2, Smpd3, Mid1ip1, Nat8, Duoxa1, Alox15, Jam2, Mrm3, LOC102546432, Ccl21, Arhgap24, Cnksr3, Smap2, Gfra3, Prkar1a, Dnm1l, Ripply1, Cldn25, Cyp2d4, Zfp639, Spsb4, Pxdn, Krt79, Prcp,
Pclaf, Ehbp1, Scd, C12h12orf76, Nipsnap3b, Utp25, Depdc7, Thyn1, Hspa4l, Ccdc137, Bhlha15, Ncdn, Smco4, Xylt2, Gpr146, Lima1, Nob1, Cyp2b21, Nfia, Apex1, Mcl1, Mterf2, Fbn1, Mad2l1, Pnkd,
Scly, Lcmt2, Paqr9, Foxn3, P2ry2, Tpm3, Zmiz2, Ccdc34, Serpina11, Mmachc, Il13ra2, Trmt61a, Tnfrsf21, Snx5, Dcaf13, Gskip, Map7d1, Nt5dc1, Adamtsl4, Psd3, Tmem164, G0s2, Lamc2, Cyp2j10, Atp11c,
Znhit2, C10h5orf15, Omd, Ncoa5, Rcbtb1, Rsad2, Senp2, Gss, Sowahc, Inhbc, Ldaf1, Nmd3, Lamp2, Trpc2, Krt87, Gcgr, Vti1a, R3hdm2, Anp32a, Brix1, Idh2, Wwox, Txlna, Gch1, Gckr,
Errfi1, Plpp2, Rnf144a, Wdr75, Fuca2, Fzr1, Snd1, Akr1c3, H2AW, Sez6, Secisbp2l, Gucy1b1, Slc35a4, Maf1, Shmt2, Plin2, Cacybp, Carhsp1, Rarb, Osbpl3, Dab2, Col5a1, Gpatch4, Cpb1, Hspa1a,
Smn1, Pdgfrb, Rcbtb2, Acy3, Nostrin, Hes6, Pcyox1, Rchy1, Ccdc80, Srsf6, Slc25a23, Coil, Lrrc47, Efna1, Cyria, Hnf4a, Slc29a1, Pard3, Mrps28, Rasgef1b, Ghrl, Hspb1, Slc25a44, Rabep1, Zfas1,
Inhbe, Ipo7, Fkbp4, Spg7, Ddhd1, Acot9, Ticam1, Mcm6, Bag5, Tpm2, Mfge8, Srfbp1, Aig1, Eif3d, IGF1SL2, Vegfb, Fdps, Eid2, Gucd1, Fip1l1, Nol8, Mcm4, Slc38a2, Hbb-b1, Zfpm1,
Fam110a, Asah1, Klf4, Stambpl1, Hadha, Rfwd3, Timm8a1, Cd14, Tmem64, Atosa, Cgref1, Prkar2a, Rbm4b, Mgp, Pkp4, Gpam, Mybl1, Prxl2b, Mex3c, Zfp330, Sparc, Sult1c3, Fabp4, Nr1h4, Stub1,
Pdk1, Prr3, Thrb, Lrtm2, Hagh, Atg16l2, Ak6, Kank1, Ctsl, Xrcc6, Siae, Srsf1, Hao1, Fchsd2, Nisch, Inhbb, Slc2a2, Tppp, Olfml3, Scn1b, Cdk14, Klf2, Fbxo6, Ica1, Pla2g12a,
Afmid, Anxa5, Evc, Mcm7, Sgf29, Igfbp2, Slc22a23, Immp2l, Tspan7, Dipk2a, Me3, Adipor2, RNASET2A, Fgl1, Nop16, Cux2, Rogdi, S100a13, Psme4, Cdc42ep4, Kif20b, Slc25a15, Tmem163, Asns, ZNF436,
Tp53rkb, Zfp367, Ctsb-ps, Col5a2, Coq10b, Ncoa4, Tut1, Krt10, Rhpn2, Adra2b, LOC102546784, Cdt1, Lgr4, Nudt4, Ddit4, Tpmt, Abhd10, Ipo4, Ppm1a, Praf2, Slc25a17, C8h11orf65, Ndst1, Cldn10, C10h17orf58,
Lamb1, Eif4ebp3, Tcf21, Hmg20a, ST7-OT3, Nip7, Ganc, Eepd1, Egr1, C8h15orf61, Elovl6, Dpyd, Lzts2, Cdhr2, LOC100910973, Ccne2, S1pr1, Macrod1, Slc44a1, Gatb, Tgoln2, Tnfsf13, Smc4, Ildr2, St3gal6,
Slc45a3, Nap1l1, Acss2, Hao2, Slc1a3, Dact2, Xiap, Tp53i11, Rtp3, Cirbp, Islr, Pdia4, Bnip3, Cyp2f4, Pgam5, Ccnd2, Gck, Aldh1l1, Flvcr2, Plxnd1, TIC1, Tcf19, Smlr1, Slc25a20, Ergic1,
Pabpc4, Got1, H19, Pctp, Zfp664, Prcd, Abtb3, Usp25, Tspo, Med9, Cipc, Slc9a6, Tagln, Smc2, Id4, Svip, Itgb1, Adck5, Polg, Dao, Tex10, Chchd3, Ptrh2, Mcm5, Mreg,
Rbp7, Inpp5a, Fbp1, Serf1, Slc66a2, Ctr9, Gga2, Cyp2t1, Fcgr2b, Fam216a, Epb41l1, Prkcsh, Ap1s2, Abcc2, Gnl3, Ptprn, Palmd, Pcdh18, Phc1, Uri1, Nectin3, Atad2, Tmem185b, Scarb2, Slc25a32,
Pepd, Cgn, Dhrs3, Rhob, Dap3, Smim1, Zdhhc13, H6pd, Cyp2u1, Retreg1, Usp6nl, Tlnrd1, Pgpep1, Rassf1, Ccny, Erg28, Sc5d, Serpinb9, Gatm, Cxcl9, Ppm1f, Mgat4b, Id1, Csad, Hsdl2,
Aldh1l2, Rbm43, Nsdhl, C1h11orf24, Fbxo8, Dnase2b, Flna, Acaca, Sult1c2a, Dtx4, Gtf2e1, Apol9a, E2f5, Pex19, C5l1, Ipo5, Fstl1, Cklf, Mospd3, Akr1b15, Rassf3, Msra, Otud6b, Sall1, Ctc1,
Slc35d2, Tnfaip8l1, Slc22a1, Ablim3, Gpt, Ccl5, Sbk1, Lama5, Shkbp1, Rab30, Wasl, Cebpz, Smim14, Tmed9, LOC102552369, Asl, Pmvk, Nt5c3a, Mogat2, Ube2h, Spin2b, Trpm4, Rell1, Comtd1, Csrp2,
Ramp1, Unc119, Sigirr, Slc25a21, Masp2, Igfbp3, Shc1, Hsd17b12, Cndp1, Isg20, Snrpa, Col1a1, Stx18, Pptc7, Mbp, Pklr, Sod3, Sh3gl3, Slc41a2, Htra1, Lrp5, Ncald, Bex3, Tspyl1, Tbl1x,
Cyp20a1, Poc1b, Ehd3, Pdk2, Gtf2b, Etnk1, Pla1a, Junb, Polr3d, Tgs1, Tmbim7, Eif2ak4, Pvr, Cpt1a, Rnf125, Abcd1, Trim47, LOC102556004, LOC102554026, Colec12, Lrrc28, Polr3a, Cdk17, Zpr1, Col14a1,
Meis2, Plpbp, Mms22l, Kti12, St13, Ppard, Spink1, Nrep, Bud23, GM28035, Xrcc2, Mybl2, Asph, Spring1, Vipr1, Alkbh2, Pm20d1, Dnajb5, Erlec1, Crebl2, Ddc, Slco1a6, Ccne1, Cryl1, Loxl1,
Lysmd2, Fabp7, MUP8, Il33, Pln, Aopep, Cnpl, Rgl1, Tob1, Prkce, Sack1h, Sri, Tfpi, Pstk, Por, P2ry14, Col6a3, Enc1, Rdh7, Pdzd11, ZFP750, Acvr1, Slc22a25, Dnase1l3, Tmcc3,
Ppp2r5a, Gtpbp4, Tyms, Ppme1, Ppia, Ptprs, Lmf1, Atp5if1, Ttpal, Tiparp, Osgin1, Slc9a9, Cd200r1l, Abcc3, Cadps2, Rnase1l2, Trim24, Slco1b2, Hspa14, Dcxr, C4bpb, Vill, Ces1d, Eif4b, Cep57,
Lurap1l, Abcb9, Cables1, Fgr, Lactb2, Hamp, Slc13a4, Slc13a3, Dusp14, Ell2, Noa1, Jam3, Polg2, Gclm, Fndc4, Fggy, Tmem135, Gstm4, Shank2, Entpd5, Cenpw, Cdkl4, Nhej1, Btg2, Npdc1,
Irs3, Slc6a9, Gucy1a1, Gale, Pmm1, Cited2, Smpdl3a, LOC102548205, Rpf2, Esco2, Per1, Ccdc125, Hebp1, Lin7a, Tyw2, Dux4, Dhcr7, Ero1b, Itpka, Id3, Tmem39a, Zbtb20, Dimt1, Stab2, Rdh5,
Ccng1, RPS4L, Stat6, Aox1, Dbi, Ech1, Tmem98, Nasp, Serpind1, Cc2d1b, Stard13, Plaat3, Fam171b, Ptgr3, Polr1c, Paox, Pes1, Mphosph10, Rbfa, Slc1a2, Sesn2, Trim28, Ppan, Rtn4rl2, Alas2,
Pole, Fahd1, Prr14l, Amt, Cdc25b, Fuca1, Serpina7, Ndufaf4, Aldh5a1, Sox4, Igf2bp3, Cks1b, Mks1, Large1, Atxn2, Slc66a3, Isyna1, Ttc7a, Acsm2, Ska1, Zdhhc2, Ddx18, LOC102549726, Pcgf6, Utp15,
Cyp2a1, Znrf2, Myadm, Negr1, Arhgef3, Akr1b7, Tom1l2, Tnfrsf12a, Cxadr, Atrn, Gnpat, Anxa7, Paqr8, Tsc22d4, Clpx, Rxrg, Abcb11, Aen, Adss1, Stil, Perp, Mapk9, Loxl2, Ppp2r5e, Eola1,
Csnk1e, Rbp1, Lrp11, Mab21l3, Acer2, Casp6, Slc10a1, Wdr43, Tomm70, Thrsp, Eef1akmt2, Ackr3, Nat9, Nfe2, Abracl, Il1r1, Ptprd, Abca8, Arhgap11a, Adissp, Lhfpl1, Sds, Lyst, NAIP3, Plscr1,
Sertad1, Ccdc68, Zfp622, LOC100911627, Gpr108, Cyp17a1, Zfp618, Chchd6, Pex14, Gbe1, Cyp26a1, Sqstm1, Arf3, Atp23, Tubb2a, Fzd4, Rnf19a, Ahctf1, Ca8, Sub1, Vnn1, Ifi30, Fads1, Fem1b, Adtrp,
Pigy, Cyp26b1, Slc25a13, Ndc1, Rbp2, Cd164, Psma7, Ugt2b34l1, Khk, Trub1, Fars2, Adk, Acacb, Dhtkd1, Bmf, Ccna2, Lgals3, Ube2g2, C2cd2, Foxa3, Rerg, MCHM2, Nagk, Mup4l1, Copg2,
Lrba, Akr7a3, Apoa4, Cxcl11, Faf1, Cyp3a18, Ifitm3, Prelid2, Dctpp1, Ndrg2, Myo7b, Sgcb, Pald1, Cdip1, Glt8d1, Zfp703, Marcks, Blvra, Siral2, Trip4, Minpp1, Tm4sf4, Adamts7, Plxna2, Icoslg,
Rhbdf1, Usp1, Wdr3, Fam222a, Neu2, Chlsn, Yeats4, Atp6v0d1, Slc22a4, Proser2, Tagln2, Kat2b, Slc10a2, Serping1, Gas5, Mmp16, Slc22a8, Serpinh1, Khdrbs3, Ppp1r14a, Hgd, Krt19, Sgms1, Apcs, Dnajb4,
Meis1, Mcm10, Eif1ax, Ablim1, Akap7, Wdr12, Sumf2, Prkaa1, Cyp8b1, Il6r, Sema6a, Trmt10c, Nlk, Slbp, Setd5, Plpp3, Slc41a3, Akap1, Cyp2c13, Emp2, Mad2l2, Qpct, Hadhb, Dab1, Pnpla3,
Gsta3, Ddx21, Pim3, Kynu, Chmp4c, Pmf1, Oaf, Pithd1, LOC102550606, Rala, Gcdh, Acp5, Pdia5, Pld1, Ormdl3, Ppl, Ttpa, Hnf1a, Cdkn1a, Mrpl48, Dpp4, Tmem252, Arl15, Pgrmc2, Cdkl2,
Gart, Impdh2, Ca3, Glt1d1, Nr4a1, Plxnb1, Tars3, LOC120093628, Agpat3, Acly, Calcrl, Riox2, Pold2, Fhit, Aqp7, Bsg, Nufip1, Dlgap1, Plbd1, IRGM1, Phospho2, Eri2, Wee1, Ubr7, Mbtps1,
Bmp4, Ccdc28a, Psmg4, Nox4, Krt23, Myl9, Fabp12, Aimp2, Bet1l, Gpt2, Cyp2c22, Thoc5, Rsrc1, Fam167b, Nudt5, Cidec, Rad23b, Slc27a5, Hebp2, Sdc4, Ube2t, Prelp, Sulf2, Sdc1, Cds1,
Rbpms, Ip6k2, Atp2a2, Mettl8, Aldh1a3, Il7r, Pak1ip1, Pigt, Clu, Srxn1, Tnfrsf11b, Utp4, Hddc3, Cmpk2, Cyp1a2, Cers6, St8sia1, Bpnt1, Slc22a30, Extl3, Epcam, LOC102554403, Sik2, Lhfpl2, Tmem176a,
Ctps1, Il1rn, Pdk4, Adgrv1, Ifgga2l1, Zmat3, Npw, Agmo, Glyat, Cdc50b, Zeb2, Igtp, Fkbp5, Smim24, Tm7sf2, Pemt, Agxt2, Elovl5, Abcc8, Cidea, Cxcl12, Amotl2, E2f1, LOC100911506, Pth1r,
Inmt, Fads2, Acat2, Tpst1, Dnaaf9, Nop58, Slc23a3, Fdft1, Bbs9, Pus3, Lsm8, Clic4, Nudt6, Pomgnt1, Gnat1, Itih2, Edem1, Mak16, Sun2, Rb1, Elapor1, Sfxn1, Ssx2ip, Gtf2f1, Sox7,
Slc23a2, Rrp1b, Gstt1, Nolc1, Amn1, Slc26a1, Brpf3, Il18bp, Hes1, Qprt, Smarcb1, H2ax, Ddias, Extl1, Mybbp1a, Fam43a, Tnfrsf9, Riox1, Pde4b, Elovl2, Eef1b2, Rcan2, Igfbp1, Tmt1b, Bcas3,
Usp2, Emid1, Col1a2, Tsc22d1, Id2, Trim36, Fmo1, Nucb2, Slc46a1, Lims2, Xrcc1, Ube2k, Otud4, Hyal2, Me1, Edc3, LOC100912202, Cpq, Mcm8, Rpa2, Gemin4, Rab34, Hsd11b2, Fgf1, Nfib,
Slc19a2, Cavin3, Rbbp7, Igfbp7, Rrs1, Clec11a, Rnf151, Tgif1, Fermt2, Tsr1, Adra1b, RT1-Da, Ca5a, Tcf7l2, Slc20a1, Man1a1, Cyp4f5, Zfp202, Rasgrp2, Acat1, Stom, Angptl4, Igsf10, Gphn, Hexa,
Rnf11l2, Sdad1, Kiaa0040, Ppdpf, LOC100910237, Mthfr, Them7, Kif16b, Coq10a, Iqgap2, Mat2a, Foxh1, Arpp19, Lims1, Fen1, Osbpl9, Prodh1, Them4, Fasn, Eif1a, E2f8, Obp3, Tcf12, Rabgef1, Fabp2,
Ankh, Asf1b, LOC102546992, Cndp2, Olr59, Mcpt1, Otub2, Lox, Col3a1, Yars2, Gpat4, Stn1, Arl4a, Apobec1, Fbln5, Col4a1, Acox2, Ano7, Xbp1, LOC501038, Cyp2a2, Mt2, Dennd6a, LOC100911030, Eng,
DYNLT1A, Zc3h15, Cyp3a23-3a1, Iyd, Ptprk, Slc13a5, Cpn1, Lrp3, Plcb1, Pkp2, Nucleolin, Abhd8, Tom1, Alg2, Akr1b1, Nopchap1, Colec11, Zfp467, Inhba, Ppfibp2, Riok2, Dnajb9, Albfm1, Sys1, Psat1,
Ntmt1, Cd276, Anks1a, Cnot4, Pmp22, Pcna, Tusc3, Arb2a, Sdr39u1, C11h21orf91, Polr1f, Bcl10, Lsr
